Retinoic acid_LS 180
Homo sapiens, Harmonizome dataset Tahoe Therapeutics Tahoe 100M Perturbation Atlas

Retinoic acid perturbation in LS 180 cell line (Tahoe Therapeutics)

Set type: drug perturbation
Association: gene-drug perturbation associations by differential expression of gene following drug perturbation
Measurement: gene expression by RNA-seq

Increased expression (100):
- SLC12A2 (solute carrier family 12 member 2)
- CEMIP (cell migration inducing hyaluronidase 1)
- FAT1 (FAT atypical cadherin 1)
- SPTBN1 (spectrin beta, non-erythrocytic 1)
- TRIM2 (tripartite motif containing 2)
- SLC7A11 (solute carrier family 7 member 11)
- GMDS (GDP-mannose 4,6-dehydratase)
- CADPS (calcium dependent secretion activator)
- FTH1 (ferritin heavy chain 1)
- RNF43 (ring finger protein 43)
- TNS4 (tensin 4)
- GPHN (gephyrin)
- MDM2 (MDM2 proto-oncogene)
- TGFBR2 (transforming growth factor beta receptor 2)
- GAPDH (glyceraldehyde-3-phosphate dehydrogenase)
- NEBL (nebulette)
- VMP1 (vacuole membrane protein 1)
- VCL (vinculin)
- CD44 (CD44 molecule (IN blood group))
- PDLIM5 (PDZ and LIM domain 5)
- EPS8 (EGFR pathway substrate 8, signaling adaptor)
- UBE2H (ubiquitin conjugating enzyme E2 H)
- CEMIP2 (cell migration inducing hyaluronidase 2)
- MYO1E (myosin IE)
- PDZD8 (PDZ domain containing 8)
- SLCO1B3 (solute carrier organic anion transporter family member 1B3)
- ANKRD17 (ankyrin repeat domain 17)
- RNF145 (ring finger protein 145)
- PELI1 (pellino E3 ubiquitin protein ligase 1)
- PTBP3 (polypyrimidine tract binding protein 3)
- EREG (epiregulin)
- LMO7 (LIM domain 7)
- MACF1 (microtubule actin crosslinking factor 1)
- CDH17 (cadherin 17)
- ARHGAP26 (Rho GTPase activating protein 26)
- PPP3CA (protein phosphatase 3 catalytic subunit alpha)
- LRBA (LPS responsive beige-like anchor protein)
- TPM3 (tropomyosin 3)
- GAREM1 (GRB2 associated regulator of MAPK1 subtype 1)
- CENPF (centromere protein F)
- NRXN3 (neurexin 3)
- LGR4 (leucine rich repeat containing G protein-coupled receptor 4)
- ETNK1 (ethanolamine kinase 1)
- ABHD2 (abhydrolase domain containing 2, acylglycerol lipase)
- MED13L (mediator complex subunit 13L)
- ARL15 (ARF like GTPase 15)
- USP6NL (USP6 N-terminal like)
- ITGA6 (integrin subunit alpha 6)
- CNOT1 (CCR4-NOT transcription complex subunit 1)
- PTPRG (protein tyrosine phosphatase receptor type G)
- HUWE1 (HECT, UBA and WWE domain containing E3 ubiquitin protein ligase 1)
- SOX9 (SRY-box transcription factor 9)
- CD46 (CD46 molecule)
- COG5 (component of oligomeric golgi complex 5)
- AKAP13 (A-kinase anchoring protein 13)
- NCEH1 (neutral cholesterol ester hydrolase 1)
- SHROOM3 (shroom family member 3)
- LDHA (lactate dehydrogenase A)
- PRAG1 (PEAK1 related, kinase-activating pseudokinase 1)
- GSK3B (glycogen synthase kinase 3 beta)
- TGFBR3 (transforming growth factor beta receptor 3)
- ATP2B1 (ATPase plasma membrane Ca2+ transporting 1)
- TNFRSF21 (TNF receptor superfamily member 21)
- ARHGAP32 (Rho GTPase activating protein 32)
- ANK3 (ankyrin 3)
- PLS1 (plastin 1)
- PUM2 (pumilio RNA binding family member 2)
- MYH9 (myosin heavy chain 9)
- EEF2 (eukaryotic translation elongation factor 2)
- CTBP2 (C-terminal binding protein 2)
- MACC1 (MET transcriptional regulator MACC1)
- FBXW7 (F-box and WD repeat domain containing 7)
- UBR3 (ubiquitin protein ligase E3 component n-recognin 3)
- FOXO1 (forkhead box O1)
- PSME4 (proteasome activator subunit 4)
- DPY19L1 (dpy-19 like C-mannosyltransferase 1)
- EIF4G2 (eukaryotic translation initiation factor 4 gamma 2)
- CLTC (clathrin heavy chain)
- RPL3 (ribosomal protein L3)
- RAB10 (RAB10, member RAS oncogene family)
- TBC1D5 (TBC1 domain family member 5)
- ECT2 (epithelial cell transforming 2)
- ITPR2 (inositol 1,4,5-trisphosphate receptor type 2)
- METTL15 (methyltransferase 15, mitochondrial 12S rRNA N4-cytidine)
- EEF1A1 (eukaryotic translation elongation factor 1 alpha 1)
- MUC13 (mucin 13, cell surface associated)
- MBNL1 (muscleblind like splicing regulator 1)
- TBC1D8 (TBC1 domain family member 8)
- NOSTRIN (nitric oxide synthase trafficking)
- PARD3B (par-3 family cell polarity regulator beta)
- NAALADL2 (N-acetylated alpha-linked acidic dipeptidase like 2)
- ZFAND3 (zinc finger AN1-type containing 3)
- NALF1 (NALCN channel auxiliary factor 1)
- ZNRF3 (zinc and ring finger 3)
- TMTC2 (transmembrane O-mannosyltransferase targeting cadherins 2)
- STT3B (STT3 oligosaccharyltransferase complex catalytic subunit B)
- DSPP (dentin sialophosphoprotein)
- DNAJC15 (DnaJ heat shock protein family (Hsp40) member C15)
- NEK7 (NIMA related kinase 7)
- LURAP1L (leucine rich adaptor protein 1 like)

Decreased expression (100):
TMSB10 TPT1 PTMA RPS6 ATP1B1 NPSR1 RPL35A HSP90B1 NDRG1 MUC5AC S100A6 FLNB RPL34 HSP90AA1 RPS19 SERPINE2 ACTG1 GCC2 RPL26 RPLP2 RPLP1 MT2A CEACAM5 RPL9 GBE1
TFF1 P4HA1 RPS8 RPS24 RPL37A FTL RPL31 RPS12 MUC17 TPM4 RPL36 AGR2 SOX4 ERO1A RPS27A RPS21 TFF3 EZR ALCAM RPL37 ESYT2 RPL23 ONECUT3 RPL12 RPS13
RPL7A HSPA5 RPS25 BACE2 LMNA AHNAK RPS27 IER3 RPS6KA5 RPS14 SLC35F3 HMGA1 B2M BCAT1 GNAS RPS23 GRB10 EIF1 RALGPS2 MUC6 RPL19 PITPNC1 RPL8 RPL32 LGALS3
RPS29 S100P CSTB RPL27A RPS16 BTG1 RPL30 KLK10 KPNB1 ZBTB7A RPLP0 PPARG ITGB4 RPL36A LAMB3 RPL18 RPL38 GREB1L FERMT1 CD55 MYL12A FBXO11 RIN2 HMGB1 KLF6
